# Genes Up-Regulated In Friedreich Ataxia iPSCs Expression Vs Control iPSCs GSE22651

Organism: Homo sapiens
Source: Enrichr library HDSigDB Human 2021
Set type: gene signatures collected for Huntington's disease research
Resource: https://www.hdinhd.org/

Genes (75):
UGT3A1, POLR1C, GRPR, RPS4X, NDUFAF7, PAQR6, ARL2BP, ZBTB9, ISOC1, SAT1, CASK, PRKAB1, GNA14, SOX21, MORF4L2, ZFP2, OFD1, TIGD5, UGT3A2, PCDH18, FBXO17, KLHL4, NLGN4X, PIR, CDH6,
AP1S2, CCDC160, KLHL14, EFNA1, POLA1, SLITRK3, RIPOR2, CTPS2, MPZL2, BNIPL, PRRG1, CBLN1, NHS, TSPAN6, HAND1, PSMD10, PLP1, FIRRE, TNFRSF19, LEMD1, KDM6A, MED14, NLGN4Y, PLS3, HAPLN1,
CCN3, ATP11C, DRC4, LHFPL4, LAMP5, CA5B, PUDP, IFTAP, PARD6G, GABRP, PKIB, IGDCC4, NUP62CL, GUCY2C, HS6ST2, SHISA3, MEIS2, ANXA9, PCDH8, OCRL, AMH, SMS, LRRN1, REPS2, NAP1L3

Study: GSE22651
